Set: CPC014 HA1E 6H-ei-155-10.0
Species: Homo sapiens
Database: Enrichr library LINCS L1000 Chem Pert
Set type: genes differentially expressed after treatment with a drug or compound
Resource: https://clue.io/

Up-regulated or higher (88):
ACTG1, ADAM23, ADCY2, ADCYAP1, ADH5, AMZ2, ANP32A, APOE, ARHGEF3, ASRGL1, ATXN2L, AURKA, BSPRY, C2CD5, C5, CALU, CAPN10, CASKIN2, CCDC106, CCL25, CCND1, CD4, CDH3, CDHR1, CEP72,
CEP76, CLN8, CNKSR1, COL1A1, CORO1A, CPD, CREBBP, CTBP2, CTF1, DDX19A, DICER1, DLEC1, DMWD, DTL, DTNA, E2F2, E2F3, ECD, EP300, EPOR, ERLIN1, ESR1, FAM149B1, FBXL12, FBXO9,
FERRY3, GAPDH, GRID2, GTF2F1, HAVCR1, HDAC6, HLF, HSD17B11, HSP90B1, HSPH1, IGFBP1, IGHM, JUN, KXD1, LOXL1, MELK, MNAT1, MTCL1, MVB12B, NOX4, NREP, PAX4, PHGDH, PHKB, PLCE1,
PMAIP1, POLD4, PTK2B, RBM15B, RFC2, RHOA, RNH1, RTN3, SNCA, TBC1D1, UBE3B, VWA7, ZNF586

Down-regulated or lower (35):
- EPHA4 (EPH receptor A4)
- CNOT4 (CCR4-NOT transcription complex subunit 4)
- ACSL1 (acyl-CoA synthetase long chain family member 1)
- RBCK1 (RANBP2-type and C3HC4-type zinc finger containing 1)
- CPNE6 (copine 6)
- ISL1 (ISL LIM homeobox 1)
- P2RY2 (purinergic receptor P2Y2)
- CRYZ (crystallin zeta)
- TWF2 (twinfilin actin binding protein 2)
- CMA1 (chymase 1)
- GPRASP3 (G protein-coupled receptor associated sorting protein family member 3)
- ERBB2 (erb-b2 receptor tyrosine kinase 2)
- ARL1 (ARF like GTPase 1)
- DNAJC1 (DnaJ heat shock protein family (Hsp40) member C1)
- TP53BP1 (tumor protein p53 binding protein 1)
- EIF4EBP1 (eukaryotic translation initiation factor 4E binding protein 1)
- POP4 (POP4 ribonuclease P/MRP subunit)
- NR3C2 (nuclear receptor subfamily 3 group C member 2)
- ASAH1 (N-acylsphingosine amidohydrolase 1)
- PLEKHH3 (pleckstrin homology, MyTH4 and FERM domain containing H3)
- CCDC81 (coiled-coil domain containing 81)
- PIK3R3 (phosphoinositide-3-kinase regulatory subunit 3)
- IDH3A (isocitrate dehydrogenase (NAD(+)) 3 catalytic subunit alpha)
- KIAA0485
- CDC42BPA (CDC42 binding protein kinase alpha)
- AICDA (activation induced cytidine deaminase)
- BRD4 (bromodomain containing 4)
- GGA1 (golgi associated, gamma adaptin ear containing, ARF binding protein 1)
- IKBKE (inhibitor of nuclear factor kappa B kinase subunit epsilon)
- BIRC7 (baculoviral IAP repeat containing 7)
- P2RY14 (purinergic receptor P2Y14)
- CYP2A7 (cytochrome P450 family 2 subfamily A member 7)
- FYN (FYN proto-oncogene, Src family tyrosine kinase)
- COPB2 (coat protein complex I subunit beta 2)
- DNAH3 (dynein axonemal heavy chain 3)
